# A549 GLESATINIB(MGCD265) 1ΜM 24H

Organism: Homo sapiens
Source: Enrichr library Sciplex Drug Perturbation Signatures 2025
Set type: genes differentially expressed after treatment with a drug or compound
Resource: https://jaspar.elixir.no/

Up-regulated or higher (499):
ABCC1, ABCC2, ABCC5, ABLIM1, ABTB2, ACACA, ACBD6, ACTN4, ADCY9, ADGRV1, ADPGK, AFG2A, AFMID, AGO2, AGPAT2, AGPS, AGTPBP1, AHCTF1, AHNAK2, AKR1B10, AKR1C2, AKR1C3, ALDH1A1, ALDH3A1, ALDH3A2,
ANKFY1, ANKRD17, ANKRD30BL, ANO6, ANXA1, ANXA2, AOPEP, AREG, ARHGAP27, ARHGAP32, ARHGDIA, ARHGEF12, ARID1A, ARL2, ARMH3, ARRB1, ASAP1, ASH1L, ASPH, ATAD2B, ATAD5, ATF7IP2, ATG10, ATG7, ATP13A3,
ATP1B3, ATP5F1A, ATP5MC3, ATP5PB, AVEN, B4GALT5, B9D1, BASP1, BAZ2B, BCL9L, BNIP1, BOP1, BRAF, BRCA1, BRIP1, CAMK2D, CAPZB, CASK, CAV1, CBX5, CCDC88A, CCNY, CDC27, CDC42BPA, CDK5RAP2,
CEMIP, CENPE, CENPK, CEP350, CES2, CHD8, CHEK1, CHORDC1, CHUK, CISD1, CLEC16A, CLINT1, CLIP4, CLN8, CLPTM1, CLTCL1, CMSS1, CNOT10, CNTN1, COL27A1, COL5A2, COMMD1, COX6A1, CPEB4, CPLX2,
CPNE4, CREB1, CRTAC1, CSE1L, CTNND1, CUEDC1, DBF4B, DCXR, DENND10, DENND1A, DENND4A, DEPDC5, DHRS7B, DHX33, DIAPH2, DIDO1, DLG5, DMTN, DNAJC11, DNM1, DNMT1, DSCAML1, DSTN, ECI1, EFTUD2,
EGFR, EGLN1, EIF4EBP2, EIF4G1, EIF4G3, ELAVL1, ELF3, EML5, EMSY, EPB41L1, EPHA2, EPN2, ERC2, ERCC8, EREG, ETFA, EVI5, EXOC6, EXOC7, EZH2, FAM13A, FANCA, FAR1, FBXO28, FBXO31,
FDPS, FGB, FLNB, FOCAD, FOXK1, FOXM1, FOXN2, FRK, FRYL, FTL, G3BP2, GALNT10, GAPDH, GBA2, GCC2, GCLC, GCLM, GCNT2, GIGYF2, GINS4, GIT2, GLG1, GLI2, GLRX, GNB1,
GOLGB1, GPATCH2L, GPATCH8, GPHN, GPR39, GRIN2B, GRIPAP1, GRK5, GSK3B, GSTCD, H2AZ2, HAUS2, HDGF, HEATR5A, HERC2, HERC4, HJURP, HMMR, HNF4G, HNRNPA2B1, HORMAD1, HSPH1, ICE1, IER3, IFT56,
INAVA, INF2, INHBB, INVS, IPO9, ITCH, ITFG2, ITGB5, ITPR2, JUP, KCNK1, KDELR1, KDM4C, KIAA0586, KIF21A, KLHL8, KMT2C, KPNB1, KRT18, KRT8, KTN1, LARP1B, LARP4B, LASP1, LDLR,
LGR4, LIMS1, LRIF1, LYN, MACF1, MAP1B, MAP2K5, MAP3K5, MAP4, MAP7, MAPK1, MARK3, MBD5, MBNL1, MCM4, MCM5, MCM8, MDM4, MED27, MELK, METAP1, METTL16, METTL8, MFF, MGA,
MGAT5, MGME1, MGST1, MIA3, MICAL3, MIS18BP1, MKNK2, MMS22L, MPRIP, MPZL1, MRPS11, MRTFA, MSI2, MTCL1, MTCL2, MTF2, MYL12A, MYO1E, MYO5C, MYOF, MYPOP, MZT2B, NAA25, NAB1, NAP1L4,
NBEAL1, NCAPD2, NCKAP1, NCOA6, NCOR2, NDUFAF6, NECTIN2, NEDD4, NFE2L2, NFIB, NFKBIB, NKAIN3, NLK, NMT1, NOP56, NPAS2, NRCAM, NRIP1, NSD3, NSMCE2, NT5C2, NUP160, OSBPL10, OSBPL1A, OSBPL3,
OSGIN2, OSMR, OTUD7B, OXNAD1, PALS2, PBRM1, PBX1, PCCB, PCDHB11, PCDHB16, PCM1, PCSK5, PCSK7, PDE4D, PDE6D, PDE8A, PDS5B, PDZD8, PIGF, PKM, PLCE1, PLCH1, PLCXD3, PLD5, PLEC,
PLXNB1, POLA1, POLG2, POLK, POLR1A, POLR1D, POLR2I, POLR2L, PPIB, PPP1CA, PPP1R13B, PPP3CA, PRELID2, PRKAR1A, PRKCE, PRKDC, PRMT3, PROC, PRTFDC1, PSMC4, PTBP3, PTDSS2, PTGES2, PTGS2, PTPRM,
PUF60, RAB10, RAB3GAP1, RABGAP1, RAD51B, RBFOX3, RBL1, RBM15, RBM47, RBPMS, RDX, RERE, RESF1, RHBDD3, RHEB, RHOA, RLF, RNASE12, RNASEH1, RNF10, RNF169, RNF213, RNPEP, ROCK2, RPL39,
RPL7, RSPRY1, RTN3, SAMD4B, SBF2, SCARB1, SCN9A, SEL1L, SERBP1, SERGEF, SERPINE1, SET, SFSWAP, SH3PXD2A, SH3RF2, SIK3, SIN3A, SIPA1L3, SKA2, SLC16A5, SLC25A12, SLC29A2, SLC31A1, SLC35D4, SLC35F3,
SLC3A2, SLF2, SLIT3, SMAD3, SMC1A, SMC6, SMG1, SND1, SNF8, SNX14, SOS2, SPART, SPATA17, SPIDR, SPNS1, SRGAP2, SRPK2, SRSF3, STEAP3, STIM1, STK35, STK4, SUGP2, SUPT3H, SYMPK,
SYT1, TAF3, TAOK3, TBC1D14, TBC1D5, TBC1D8, TCF12, TEAD1, TIMP1, TK1, TMCC1, TMEM123, TMEM131, TMOD3, TMPO, TNFRSF1A, TNPO1, TNPO3, TNS3, TPGS2, TRAF3, TRAM1, TRAPPC9, TRIM37, TRIM56,
TSPAN9, TTC23, TTLL10, TUFM, TUT7, TXNRD1, UBAP2, UBE2J2, UBE2K, UBE2N, UBE2O, UBE4B, UBQLN1, UBR2, UBTD2, UGDH, UIMC1, USP32, UTP20, UTRN, VAC14, VCL, VCP, VIRMA, VPS45,
VTA1, WDHD1, WDR47, WDR59, WIPF2, XPR1, XRCC6, YIF1B, YTHDC2, ZC3HAV1, ZCCHC8, ZEB1, ZFHX3, ZFR, ZMAT4, ZMYND8, ZNF480, ZNF565, ZNF566, ZNF644, ZNF777, ZNF782, ZXDC, ZYG11A

Down-regulated or lower (499):
ABCC3, ABCC4, ABL1, ACBD5, ACIN1, ACTG1, ADAM10, AGAP1, AGPAT5, AGR2, AHCYL1, AHNAK, AKAP10, AKAP12, AMBRA1, ANK3, ANKRD27, ANO10, ANTXR1, ANXA4, APTX, ARFGEF1, ARHGAP11B, ARHGAP26, ARHGAP5,
ARL15, ATE1, ATM, ATP2A2, ATP2B1, ATP9A, ATRN, ATRX, AVL9, AVPI1, BABAM2, BBX, BICD1, BIRC6, BMPR1B, BSG, CA12, CACNA1D, CADM2, CALCOCO2, CALD1, CALR, CALU, CAMK2G, CAPNS1,
CBFA2T2, CCNYL1, CD151, CD55, CDC50A, CDCA2, CDK19, CEACAM6, CELF1, CFLAR, CHD1, CHD4, CHFR, CKAP4, CLDN2, CLMN, CLTC, CMTM8, CNKSR3, CNOT4, CNTLN, CNTNAP3B, COBL, COL4A4, COL4A5,
COP1, CP, CPT1A, CREB3L2, CREBBP, CRIM1, CRK, CRTAP, CRTC3, CSGALNACT1, CSNK1A1, CTSD, CTTN, CYBA, CYP20A1, DCBLD2, DCP1A, DDB2, DENND11, DENND4C, DFFA, DHX57, DIAPH3, DMXL2, DOCK5,
DOCK6, DPP8, DSG2, DST, DUSP5, DYM, DYNC1H1, EFNA5, EHBP1, EIF2AK1, EIF2AK3, EIF4G2, ELF2, ELK4, EML4, ENO1, EP300, EPHX1, ERRFI1, ESF1, ETF1, EZR, FAF2, FAM107B, FAM161A,
FAM168B, FAM174B, FAM222B, FANCL, FBXL20, FBXO11, FBXO21, FCGBP, FGG, FHIT, FKBP2, FLVCR1, FN1, FNDC3A, FNDC3B, FOSL1, FOXP1, FTH1, GART, GBE1, GLS2, GMDS, GOLGA4, GOLM1, GOLM2,
GPCPD1, GPRIN3, GRB10, GRB2, GSR, GTF2H3, GULP1, HDAC8, HEATR1, HECTD1, HECTD4, HGD, HIBADH, HIBCH, HIP1, HIPK2, HMGA2, HNRNPH1, HNRNPUL1, HOMER2, HP1BP3, HSD17B14, HSP90AA1, HSP90B1, HSPA9,
IARS1, ICE2, IGF2BP2, IGF2BP3, IGFBP3, IGFBP4, ILKAP, IMPDH1, IQCB1, IREB2, IRS2, ITFG1, ITGA2, ITGB1, ITGB4, JMJD1C, KANSL1, KATNBL1, KDM5B, KIAA0319, KIAA1958, KIDINS220, KLHDC4, KLHL23, KPNA2,
KPNA6, KRT81, KSR1, KYNU, LAMB1, LAPTM4A, LGALS12, LGALS3BP, LHFPL2, LIMCH1, LIMD1, LMAN2, LMBR1, LMNB1, LOC112694756, LONP1, LPGAT1, LPIN2, LRMDA, LRP12, LRP6, LRPPRC, LRRFIP2, LYPLA1, MACROD2,
MAP3K14, MAP3K8, MAPK1IP1L, MARK2, MB21D2, MCU, MDM2, MECP2, MED13L, MEF2A, MEF2D, MFHAS1, MIB1, MKLN1, MPG, MRPL13, MTUS1, MUC5AC, MUC5B, MYO9A, NAP1L1, NBR1, NCOA2, NCOR1, NEBL,
NEMF, NFKB1, NFX1, NHSL1, NR1D2, NRAS, NRG1, NT5DC1, NTN4, NUCB1, NUCKS1, NUFIP2, NUMA1, NUP107, NUP98, OCIAD1, OGA, OPHN1, ORAI2, PACS1, PALLD, PAPPA, PAQR5, PARP4, PCBP2,
PCED1B, PCNX1, PCNX2, PCYOX1, PDE10A, PDE1C, PDE3A, PDE7A, PDGFD, PDIA3, PDLIM5, PDPR, PDXK, PERP, PHPT1, PHYKPL, PITPNC1, PLAUR, PLEKHH2, PLIN4, PLOD2, PLS3, PLXNB2, PMEPA1, POGZ,
POLR2A, POM121C, PON2, PPP4R3B, PPP6R2, PPP6R3, PRDX1, PRKCSH, PRPF4, PRPF6, PRSS23, PSD3, PSMB3, PSMC3, PTEN, PTMA, PTP4A2, PTPRJ, RAB6A, RAI14, RALGAPA1, RAP1B, RARRES1, RARS1, RASA2,
RASSF3, RBM33, RBM39, RBMS1, RCOR1, RFX2, RGS17, RHOQ, RHPN2, RIOK3, RNF115, RNF19A, ROBO1, RPAP2, RPL13A, RPL15, RPL18, RPL28, RPL35, RPL7A, RPLP0, RPLP1, RPS11, RPS14, RPS18,
RPS2, RPS3, RPS9, RUFY1, SAMD8, SAP130, SBNO1, SCD, SDC1, SEC11A, SEC31A, SEC63, SEPTIN11, SEPTIN6, SERINC5, SERPINA2, SFMBT2, SFPQ, SFTPA2, SFXN5, SH3D19, SH3KBP1, SH3RF1, SHANK2, SHLD1,
SHTN1, SINHCAF, SKIL, SLC22A3, SLC23A1, SLC25A37, SLC2A3, SLC7A11, SLC9A7, SLTM, SMU1, SMURF1, SMURF2, SNAP25, SNRNP70, SNTB2, SOCS6, SOD2, SOS1, SPAG9, SPATA6L, SPRED1, SPTBN1, SQSTM1, SRBD1,
SRGAP1, SSH1, SSH2, ST6GAL2, STARD7, STAU2, STOM, SYT17, TACC1, TADA2A, TATDN1, TBK1, TCF7L2, TFCP2, TFG, TGFBR2, TGOLN2, THOC2, THSD4, THSD7A, TJP1, TKT, TLK1, TM7SF3, TM9SF2,
TM9SF3, TMEM164, TMEM245, TMEM67, TMEM87A, TMSB10, TMSB4X, TNFAIP8, TNRC18, TNRC6B, TOB2, TOMM70, TOP2A, TP53, TPD52, TPM1, TPT1, TRA2A, TRIM33, TRPM7, TSC22D1, TSPAN4, TTC28, TTC7A, TTF2,
TUBA1B, TUBA1C, TXN2, UBAP2L, UBE2R2, UBL4A, UBR4, UNC13A, USP24, USP48, VDAC1, VDAC2, VGLL4, VIM, VMP1, VOPP1, VPS13B, VPS13C, VTI1A, WDR35, WDR44, WIPI2, WNK1, WRN, WWC1,
WWOX, WWTR1, XPNPEP3, XPO1, YAP1, YME1L1, YPEL2, YWHAE, YWHAZ, YY1, ZBTB20, ZBTB4, ZC3HC1, ZCCHC7, ZFP36L2, ZMYM2, ZMYM4, ZNF146, ZNF207, ZNF367, ZNF438, ZNF609, ZNF638, ZSWIM6
